Posaconazole_HepG2/C3A
Homo sapiens, Harmonizome dataset Tahoe Therapeutics Tahoe 100M Perturbation Atlas

Posaconazole perturbation in HepG2/C3A cell line (Tahoe Therapeutics)

Set type: drug perturbation
Association: gene-drug perturbation associations by differential expression of gene following drug perturbation
Measurement: gene expression by RNA-seq

Increased expression (100):
ERRFI1 SPTBN1 DSPP PLOD2 ENO1 GBE1 FNDC3B AKAP12 DDIT4 PEG3 SAMD4A ASPH KDM3A HIVEP2 BHLHE40 DCBLD2 AGAP1 DTNA PLIN2 TNS1 FMNL2 BNIP3 LRMDA APOB INSIG2
GRK3 KDM7A NFAT5 WWC2 GMDS FHIP1A KIZ LDHA SNTB1 SOD2 RUNX1 SORL1 SLC41A2 MAP4K3 ERO1A RAB6A MLLT10 CLIC4 ITPR2 CYTH1 HOOK2 EEF1A1 AFDN TBC1D8 FAM13A
MYH9 ELL2 UBR4 ATP10A SLC11A2 MACF1 NGLY1 PPP2R5E CORO1C SLC2A1 YEATS2 PRELID2 P4HA1 HELZ RYBP HNRNPA2B1 STC2 CAMTA1 KMT2E RAPGEF1 MAGI2 PIAS2 FBXO42 UTRN ATXN1
TPD52 MSI2 GK SF3B1 ITPR3 SLC20A2 MAP2K1 NPM1 ARL6IP1 UACA PIK3C2A ZHX2 HNRNPA1 LPP ARFGEF3 TARS1 PGK1 PHF21A IGF2 TIAL1 IFRD1 SCD AUH RALGAPA2 WNK1

Decreased expression (100):
SERPINA1, TPT1, C3, GAPDH, GPC3, SERPINE1, RPS6, MT2A, RPL11, APOA2, RPS24, RPLP1, SERPINA3, RPS8, PLCB1, FTL, RPLP2, SVIL, RPL9, FOXP1, CCL20, RPS27A, TIMP1, RPL26, RPL34,
BCL2L1, RPL5, NKD1, MARCKS, APOE, HSP90AA1, ANKRD1, RPS21, GPC6, RPL35A, ITGA2, RPS19, TNFSF14, JMJD1C, AMBP, RPS14, DHRS2, RPLP0, CAMK2N1, SLC6A14, BMPR2, RPL37A, LCN2, PTMA, RPS29,
RPS13, IGFBP1, KHDRBS1, YWHAB, NAP1L1, RPL19, FAM135A, RPL8, RPS15, RPS23, FARP1, SMAD3, TXNRD1, APOA1, RBM25, ARID1B, EGR1, ITGB5, RPL31, LOC112694756, ARHGEF18, RAB2A, KIF21A, H3-3B, RRBP1,
NUCKS1, EIF4G3, SDC4, NRIP1, RPL38, MAN1A1, ACTG1, EIF5B, MIDN, CTNND1, RPS10, ARID3A, ENAH, RPL12, RPL13A, IER3, PDGFB, NFE2L2, RTN4, GPAM, ZMYND8, SOX4, RPL37, VCL, PTBP3
